# FAM234A

Organism: Homo sapiens
Source: CM4AI KOLF21J CRISPRi Gene Perturbation Atlas, Harmonizome

Up-regulated genes (182):
COX6A2, CARD9, SLC45A1, KCNK15, KCNE4, MTNR1B, CCN5, TET3, EPS8L2, CGB2, KRT15, SLC18A1, CFB, RNF133, TRAPPC2B, CCR3, GFI1, CD226, NFATC1, RPRM, CAPSL, H3-5, CLEC12A, CRIP1, DGCR6,
GJB2, COL9A2, PCDHB7, MTMR12, LGMN, C2CD4A, CCNA1, WIPF2, LMF2, NKX6-3, MORC1, PAX8, FOXD1, EPN3, CSF1R, NTSR2, IGFN1, TMEM132C, KLRD1, AKR1C2, FZR1, CEACAM21, ANKRD20A1, AKNAD1, GREM1,
METTL21C, PI16, CEMP1, R3HCC1L, ASAP3, IL12A, CT55, TMEM52B, CLXN, GTF2H5, NCKAP1L, MRM2, VCX3A, MCHR1, GC, CFAP418, TMEM275, CPM, LPAR5, CYP4F12, PRSS57, STON1, ZNF483, HAO2, KRT12,
ANXA8, GPR39, AMER2, CDSN, SLC26A1, ROS1, SPRR2G, HHIPL2, KCTD12, SEC14L3, RNF31, OSR2, PF4V1, FAM171B, DNTTIP1, RAB14, IL21R, FUT6, PRRT3, FRK, PPP1CC, TRPV5, TCP10L, ZC3H12D, SDR16C5,
PSPH, HSFX3, MMP12, HMOX2, OR6C76, TRIM67, SKA2, MAP1LC3C, HCRTR2, PCDHAC2, CELA1, GON4L, NXPE4, SRGAP2B, OR1L8, PCDHGC4, ZNF611, CRLF2, GNRH1, TGS1, TRPM8, DYRK1B, RLN3, TAF7L, TMEM114,
GPR37L1, TRPM4, MTTP, GMCL2, LDHC, RGS9BP, PRSS8, APOBEC1, GHRH, H3C3, CPTP, TRIML1, SOWAHA, SPATA25, PGM5, TBC1D3L, RWDD1, LORICRIN, FMOD, DEDD, HINT2, GOLT1A, AREG, FFAR4, KLF13,
TEX35, MSC, TMPRSS11F, CNTN6, PPFIA3, TNR, TPSB2, TRIM25, SCN3A, HAL, LHFPL6, DMTN, ALKBH7, CCNO, SP7, SUN2, OR7C1, INSM1, CPEB3, NAA35, LRTM2, IBSP, C1orf141, KLHL1, SRARP,
TMEM132D, RERGL, YPEL4, PRSS54, CRH, HSF4, SEMA3E
